# FBXO45

Organism: Homo sapiens
Source: CM4AI KOLF21J CRISPRi Gene Perturbation Atlas, Harmonizome

Up-regulated genes (183):
ABRA, ACADVL, ACCSL, AMN, ANKRD30A, ANKRD55, AOC3, APOBEC3A, APOBEC3F, APOL5, AQP8, ARFRP1, ARRDC2, ASB10, ASCL1, ASTL, BPIFC, C2orf78, C5AR2, C6orf58, CACNG1, CALHM1, CASK, CGB2, CGB7,
CHAT, CLEC14A, CLEC3A, CMTM5, COMP, COX7B2, CPO, CREG2, CRYGA, CRYGN, CTAG2, CTSS, DAO, DBX2, DDC, DEFB124, DHX15, DHX40, DNALI1, DYNAP, DYTN, EFCAB3, ENDOV, EPHX3, FAM81B,
FAP, FGFBP2, FKBP1C, FOXE1, GBP6, GLYATL1B, GNA11, GPM6A, GSG1L2, HAO2, HAVCR1, HES5, HMGN2, HMX1, HNF1A, HSD17B13, HSPA6, IFITM10, IGDCC4, IGF2, IL12B, IL31, IL36R, INHBC, ISLR,
ITGB2, IYD, KCNA6, KCNE1, KCNK15, KISS1, KRT3, KRTAP4-9, LAMB3, LAMB4, LIPC, LIPJ, LITAFD, LRRC24, LRRN4CL, LY6H, MIOX, MISP, MLN, MMEL1, MMP13, MORC1, MPG, MRC1, MSX2,
MTNR1B, MUC5AC, MYH8, MYO7A, NCOR1, NELFE, NEU4, NEUROD1, NLRP14, NLRP5, NME7, NOSIP, NSG2, NT5C1A, NXPE2, NXPE4, OC90, OCM2, OR2J1, OR4F17, OR51I2, OR56A5, OR5V1, OTUD6A, OXR1,
PCDHB7, PIBF1, PITX1, PLA2G5, PPDPFL, PRR29, PRSS33, PTPN20, PTPRN, RAET1E, RHOXF2B, RWDD4, RXRA, SBSN, SCAND3, SCGN, SELENOM, SLC13A2, SLC18A1, SLC25A45, SLC30A2, SLC5A1, SMLR1, SNRNP200, SNRNP35,
SPACA3, SPMAP1, SRGN, STOML3, SYNGR4, TAF1L, TAS2R5, TAS2R60, TBC1D1, TCP11X1, TECRL, TEX12, TGM7, TH, TLE7, TLR8, TMEM132C, TMEM238L, TMEM52B, TREM2, TRIM75, TSPAN3, TTC9B, TUBB8B, TWIST1,
VWA5B2, VXN, YIPF7, ZBED6, ZBTB20, ZC3H15, ZIM2, ZNF354C
